# BB-48-VW67_10uM

Organism: Homo sapiens
Source: Harmonizome dataset NIBR DRUG-seq U2OS MoA Box Gene Expression Profiles
Set type: drug perturbation
Association: gene-drug perturbation associations by differential expression of gene following drug perturbation
Measurement: gene expression by RNA-seq

Dose=10uM, 7-(2-cyclohexylethyl)-6-[4-(4-acetylpiperazin-1-yl)-2-fluorophenoxymethyl]-7H-pyrrolo[2,3-d]pyrimidine-2-carbonitrile, Cathepsin S Inhibitors targeting CTSS (Novartis, 25023785)

Increased expression (62):
ATP6V0B THOC6 GUK1 MYL2 UBC TIMP1 APOBEC3B CRYAB KRT18 SLC3A2 RPS9 FAU SSR4 CDC20 PTP4A3 RPL15 KISS1 TMBIM6 TMEM160 IFITM3 CD63 NPC2 CST3 RPL28 UBA52
HDAC5 PSMB2 PSMB3 RPL10A RABAC1 TMEM256 C19orf33 RPL18A C12orf57 RNASEK MT2A UQCR11 MYL12B SELENOM LGALS1 SAA2 PFDN5 RNF114 SCG5 RPS11 ICAM1 ITGB5 ECI1 NDUFA11 GSTO1
UQCRQ COX8A FES RPS15 DDTL TUBA1B COX7C NDUFS7 POLR2L TNNI3 SERINC3 CIAO2B

Decreased expression (41):
- YBX3 (Y-box binding protein 3)
- PTPRM (protein tyrosine phosphatase receptor type M)
- CALB2 (calbindin 2)
- MICU1 (mitochondrial calcium uptake 1)
- RNPS1 (RNA binding protein with serine rich domain 1)
- RPAP1 (RNA polymerase II associated protein 1)
- RFX2 (regulatory factor X2)
- PFDN1 (prefoldin subunit 1)
- PTPN2 (protein tyrosine phosphatase non-receptor type 2)
- SUMO2 (small ubiquitin like modifier 2)
- GATAD2B (GATA zinc finger domain containing 2B)
- POLM (DNA polymerase mu)
- MRS2 (magnesium transporter MRS2)
- ELAC2 (elaC ribonuclease Z 2)
- FAM168B (family with sequence similarity 168 member B)
- P3H2 (prolyl 3-hydroxylase 2)
- TTF1 (transcription termination factor 1)
- PYCR2 (pyrroline-5-carboxylate reductase 2)
- VCP (valosin containing protein)
- GPT2 (glutamic--pyruvic transaminase 2)
- ZWINT (ZW10 interacting kinetochore protein)
- NEFL (neurofilament light chain)
- HNRNPAB (heterogeneous nuclear ribonucleoprotein A/B)
- UBL4A (ubiquitin like 4A)
- DNAJC5 (DnaJ heat shock protein family (Hsp40) member C5)
- TMOD3 (tropomodulin 3)
- TARDBP (TAR DNA binding protein)
- ILF3 (interleukin enhancer binding factor 3)
- PTMA (prothymosin alpha)
- EFTUD2 (elongation factor Tu GTP binding domain containing 2)
- PCBP1 (poly(rC) binding protein 1)
- KIF24 (kinesin family member 24)
- MED10 (mediator complex subunit 10)
- HAUS4 (HAUS augmin like complex subunit 4)
- KRT75 (keratin 75)
- USP5 (ubiquitin specific peptidase 5)
- EEF2 (eukaryotic translation elongation factor 2)
- STYX (serine/threonine/tyrosine interacting protein)
- SLC25A21 (solute carrier family 25 member 21)
- SRPK1 (SRSF protein kinase 1)
- WDR1 (WD repeat domain 1)

Link: https://pubchem.ncbi.nlm.nih.gov/compound/25023785
